# BRD-K23984367_sorafenib_HME1_3_h_3.33_um

Organism: Homo sapiens
Source: Harmonizome dataset LINCS L1000 CMAP Signatures of Differentially Expressed Genes for Small Molecules
Set type: small molecule perturbation
Association: gene-small molecule associations by differential expression of gene following small molecule perturbation
Measurement: gene expression by L1000 assay

Increased expression (44):
1060P11.3, BANK1, CADM1, CBS, CCN2, CCN3, CCP110, CD24, CLIC3, COL11A1, COMP, CRYAB, CXCL8, DAPK1, DHTKD1, DIP2C, EFEMP1, EPHB2, ERAP2, F8, G0S2, GRAMD2B, H2BC8, ICAM1, IGFBP4,
IGFBP5, IGKV1-5, IGKV4-1, IGLV2-23, KLF4, LIF, NFKBIA, NPR3, PLAAT3, PLAGL1, PMAIP1, TFF3, TPD52L1, TPSAB1, TPSB2, TXNIP, VLDLR, ZMAT3, ZNF451

Decreased expression (41):
- MTERF3 (mitochondrial transcription termination factor 3)
- RGS5 (regulator of G protein signaling 5)
- KDM3A (lysine demethylase 3A)
- TUBB2A (tubulin beta 2A class IIa)
- AK4 (adenylate kinase 4)
- LMO2 (LIM domain only 2)
- NFIB (nuclear factor I B)
- PDGFA (platelet derived growth factor subunit A)
- CANT1 (calcium activated nucleotidase 1)
- GJA1 (gap junction protein alpha 1)
- TM9SF3 (transmembrane 9 superfamily member 3)
- ELK3 (ETS transcription factor ELK3)
- SPON2 (spondin 2)
- DST (dystonin)
- SUB1 (SUB1 regulator of transcription)
- HMGCS1 (3-hydroxy-3-methylglutaryl-CoA synthase 1)
- CCND2 (cyclin D2)
- KRAS (KRas proto-oncogene, GTPase)
- BAG3 (BAG cochaperone 3)
- TM4SF1 (transmembrane 4 L six family member 1)
- MTUS1 (microtubule associated scaffold protein 1)
- CD99 (CD99 molecule (Xg blood group))
- CBFB (core-binding factor subunit beta)
- AZGP1 (alpha-2-glycoprotein 1, zinc-binding)
- LDLR (low density lipoprotein receptor)
- H2AZ2 (H2A.Z variant histone 2)
- FGFR1 (fibroblast growth factor receptor 1)
- ERBB2 (erb-b2 receptor tyrosine kinase 2)
- ACOT9 (acyl-CoA thioesterase 9)
- DLK1 (delta like non-canonical Notch ligand 1)
- LIMA1 (LIM domain and actin binding 1)
- MXRA7 (matrix remodeling associated 7)
- ABL1 (ABL proto-oncogene 1, non-receptor tyrosine kinase)
- PLIN2 (perilipin 2)
- RTN2 (reticulon 2)
- MCUB (mitochondrial calcium uniporter dominant negative subunit beta)
- FNBP1 (formin binding protein 1)
- CCNB2 (cyclin B2)
- CPB1 (carboxypeptidase B1)
- EFNA1 (ephrin A1)
- MYH10 (myosin heavy chain 10)
